Organism: Homo sapiens
Source: Enrichr library Diabetes Perturbations GEO 2022
Set type: genes differentially expressed in disease samples or models against controls
Resource: https://appyters.maayanlab.cloud/#/Gene_Expression_T2D_Signatures

Up-regulated or higher (154):
CAP2, PRR18, HSPB9, CSPG5, SLC4A1, CADM4, DLX4, CYP26B1, TEX35, EGFL8, PATE2, RNASE10, SYPL2, CNPY1, MOXD1, TRIM10, SQLE, CD3G, HOXB6, LMTK3, ADGRF1, TMEM92, SPDEF, SPINK5, NUP62CL,
CYP26A1, ELAVL3, S100A14, DMRT2, CENPE, FNDC1, NXPH3, GALNT14, LY6G5B, BCAS1, CD163, RAB3B, IZUMO1R, NFE2, CAPN11, CDH9, NDRG1, CSN3, IGFLR1, ASPN, NIPAL1, DYRK4, VSTM5, POU2AF1, USP44,
PRTN3, CHIC1, FAM25C, CLDN18, ATP2B2, LRCH2, CDH6, RAET1E, SRGAP3, ZBTB7C, CYP26C1, LRIT2, CXCL13, CACNA1F, MED12L, B3GNT5, SPTA1, MARCO, CCDC27, LTC4S, SLC34A2, CRHR2, FZD3, ARMC3, UGT1A10,
LY6G6D, IFITM5, CCDC40, TIMD4, CAMK4, ADRA2C, C1QL4, PRRT4, ADCY1, SOCS2, NSDHL, S100A8, GPRC5D, ANO2, IDI1, TM7SF2, PNCK, COLGALT2, DHH, IRX1, PKDREJ, IL13RA2, SNCA, GRM8, COX6B2,
P2RX1, FABP5, CENPK, HOXA7, ZSCAN18, TUBB1, NPAS2, ASB17, ELOVL3, NID2, TG, TNIK, EFNA3, DNAJC12, SLC13A2, HYDIN, A1BG, LRP2BP, KCNT2, ERICH4, ACTL9, PITX3, GNG7, PODNL1, LOXL4,
NEK2, EOMES, SLC35F1, UGT1A5, SMIM22, SAA2, UBE2QL1, TMEM163, ALOX5, CCDC160, SERPINE2, ANO7, CRYBA4, PCSK9, WNT9B, EN2, SYNGR4, PLEKHG4, ARHGAP36, ADGRF4, ORM2, AVPR1A, PLAG1, FGFBP1, TRAT1,
BARX2, NEFH, ACSBG1, SERPINB7

Down-regulated or lower (189):
A4GNT ADAM8 ADAMTS3 ADGRV1 ADORA1 ADORA2B AHNAK2 ANKRD34A ANKRD35 ANXA2 ANXA8 APOBEC2 AQP7 AREG ARHGAP22 ATF3 ATP13A5 BEX4 BTG2 CAPN9 CBR3 CCDC120 CCL2 CCL22 CCL3
CCL4 CCL7 CCR1 CCR3 CD63 CEL CELA3B CELSR3 CFD CIART CIDEA CIDEC CMYA5 COL1A1 COL6A5 CORIN CPA1 CPA2 CPE CPXM1 CRLF1 CTRB1 CX3CR1 CXCL10 CXCL2
DBP DCLK1 DLG2 DLK2 DMBT1 DNAAF19 DNAH12 DUOX2 DUSP8 EDA2R EGR1 EGR2 ELFN1 EPHB2 F13A1 FABP3 FBXO40 FOS FOSB FUT7 GADD45A GDF15 GDF3 GIPC2 GJA10
GLDN GLI2 GPC1 GPNMB GPR88 GPRC5B GSTA1 HCN4 HEPACAM2 HOXC4 HPCA IL12B ITGAX IZUMO1 KBTBD11 KCNH3 KCNK10 KLC3 KLHL35 KRT23 LARP6 LOX LRRC14B LRRC23 LRTM2
LY6D MAFF MAS1 MATK MBOAT2 MEOX2 MEP1A MMP12 MMP13 MMP21 MOGAT1 MOGAT2 MS4A14 MS4A4A MS4A7 MTHFD1L MYOM3 NOS2 NR4A3 NRG1 NTRK2 NUPR1 NXPH1 OBP2A OSBPL3
OTOP1 PACRG PCDH9 PCDHGB1 PCP4L1 PHGDH PHOX2A PKP1 PNLIP PNLIPRP1 PNLIPRP2 PPEF2 PSAT1 PTCH2 PTGFR PTGS2 RBM24 REG4 RGMA RGS16 RUFY4 SCN10A SCN4B SCUBE1 SDCBP2
SERPINA5 SERPINA9 SH3PXD2B SHC2 SLAMF7 SLC24A3 SLC28A1 SLC30A2 SLC34A1 SLC35F2 SPATC1 SPIRE2 SPRR1A SPTLC3 SULT1E1 TCEAL8 THBS1 THEMIS THRSP TIMP1 TLR9 TMEM132B TMEM202 TMEM45B TNC
TRIB3 TRPM4 TTC39A TTC9 TUBB2B UAP1L1 UBTD2 UBXN10 UCHL1 UCP3 VLDLR VSIG8 WEE1 YJEFN3

Set: GSE153222 FatDiet 24Wks Mm Liver
Study: GSE153222
